Set: furosemide-6841
Species: Homo sapiens
Database: Harmonizome dataset CMAP Signatures of Differentially Expressed Genes for Small Molecules
Set type: small molecule perturbation
Association: gene-small molecule associations by differential expression of gene following small molecule perturbation
Measurement: gene expression by microarray

Increased expression (97):
ACO2, AFF2, AKT2, ALDOB, AP5Z1, APLP1, APOE, APOM, ATAT1, ATN1, ATP2A1, ATP2A2, BCL2, BCL2L10, CACNG1, CALB1, CCDC134, CCL21, CCRL2, CFAP410, CHAT, CLGN, CPNE7, CTSF, CXCR4,
DLGAP4, DOCK6, EHBP1L1, ELL, EPHB2, EPHX2, EPS15L1, EXOSC2, FEZ2, FOLH1B, GJC2, GPNMB, GPR25, GRM1, GRM8, GYPB, HLA-DRB4, HSPG2, HYAL3, ING2, ITGB3, ITPR2, KIF21B, KLF8, L3MBTL1,
LAT2, MAPK8IP1, MRPS18C, NDUFA2, NECTIN3, NR4A1, NXPE3, PAX2, PCNX1, PENK, PKD2L2, PLEKHG3, PLK3, PPP1R9A, RAB3B, REM1, RHBG, RIMS3, RNF126P1, RNF208, RUSC2, SAA3P, SDHD, SERPINE1, SLC17A2,
SLC7A8, SMAD6, SPACA9, SPAG8, SRSF7, SSX3, TACC1, TAT, TESPA1, TFF2, TM4SF1, TRMT44, TUBA3C, TUBA4B, UBA7, UCHL1, VWA5A, XPNPEP1, XYLB, ZCCHC24, ZMIZ2, ZNF639

Decreased expression (99):
- HP1BP3 (heterochromatin protein 1 binding protein 3)
- ARID4A (AT-rich interaction domain 4A)
- BGLAP (bone gamma-carboxyglutamate protein)
- GSTT4 (glutathione S-transferase theta 4)
- ANKZF1 (ankyrin repeat and zinc finger peptidyl tRNA hydrolase 1)
- PRPH (peripherin)
- ADAMTS13 (ADAM metallopeptidase with thrombospondin type 1 motif 13)
- GUSBP3 (GUSB pseudogene 3)
- PPP1R3C (protein phosphatase 1 regulatory subunit 3C)
- IFI27 (interferon alpha inducible protein 27)
- RASAL1 (RAS protein activator like 1)
- CHM (CHM Rab escort protein)
- LHX6 (LIM homeobox 6)
- POMT2 (protein O-mannosyltransferase 2)
- FAM131A (family with sequence similarity 131 member A)
- ICAM4 (intercellular adhesion molecule 4 (Landsteiner-Wiener blood group))
- PGPEP1 (pyroglutamyl-peptidase I)
- GNG7 (G protein subunit gamma 7)
- HDAC11 (histone deacetylase 11)
- DEF6 (DEF6 guanine nucleotide exchange factor)
- GPX2 (glutathione peroxidase 2)
- CCNT1 (cyclin T1)
- DRC9 (dynein regulatory complex subunit 9)
- CAPRIN2 (caprin family member 2)
- DGKE (diacylglycerol kinase epsilon)
- SAYSD1 (SAYSVFN motif domain containing 1)
- LIN37 (lin-37 DREAM MuvB core complex component)
- FAM111A (FAM111 trypsin like peptidase A)
- CNKSR2 (connector enhancer of kinase suppressor of Ras 2)
- HPN (hepsin)
- FANCE (FA complementation group E)
- MUL1 (mitochondrial E3 ubiquitin protein ligase 1)
- IFIT1 (interferon induced protein with tetratricopeptide repeats 1)
- TBC1D19 (TBC1 domain family member 19)
- LSM14B (LSM family member 14B)
- ZKSCAN3 (zinc finger with KRAB and SCAN domains 3)
- SLC2A8 (solute carrier family 2 member 8)
- KLF2 (KLF transcription factor 2)
- NKAPD1 (NKAP domain containing 1)
- CLUHP3 (CLUH pseudogene 3)
- ZNF747 (zinc finger protein 747)
- NEK11 (NIMA related kinase 11)
- URB2 (URB2 ribosome biogenesis homolog)
- BIRC7 (baculoviral IAP repeat containing 7)
- KLHL25 (kelch like family member 25)
- STRN (striatin)
- ZNF770 (zinc finger protein 770)
- SIK1 (salt inducible kinase 1)
- ACAD10 (acyl-CoA dehydrogenase family member 10)
- ZNF16 (zinc finger protein 16)
- DNMT3A (DNA methyltransferase 3 alpha)
- B3GALT4 (beta-1,3-galactosyltransferase 4)
- ABHD17B (abhydrolase domain containing 17B, depalmitoylase)
- ETAA1 (ETAA1 activator of ATR kinase)
- ADAP2 (ArfGAP with dual PH domains 2)
- DEAF1 (DEAF1 transcription factor)
- ZNF516 (zinc finger protein 516)
- SMIM14 (small integral membrane protein 14)
- LIG4 (DNA ligase 4)
- AUTS2 (activator of transcription and developmental regulator AUTS2)
- SLC12A6 (solute carrier family 12 member 6)
- LINS1 (lines homolog 1)
- KRT16 (keratin 16)
- PARD6B (par-6 family cell polarity regulator beta)
- SCN1B (sodium voltage-gated channel beta subunit 1)
- SLC9A5 (solute carrier family 9 member A5)
- RPS6KA4 (ribosomal protein S6 kinase A4)
- GUCY1B2 (guanylate cyclase 1 soluble subunit beta 2 (pseudogene))
- CCDC25 (coiled-coil domain containing 25)
- ERO1A (endoplasmic reticulum oxidoreductase 1 alpha)
- SPSB1 (splA/ryanodine receptor domain and SOCS box containing 1)
- H2AC14 (H2A clustered histone 14)
- SPINK4 (serine peptidase inhibitor Kazal type 4)
- IFI6 (interferon alpha inducible protein 6)
- ZNF136 (zinc finger protein 136)
- CORT (cortistatin)
- RAB3IL1 (RAB3A interacting protein like 1)
- GAN (gigaxonin)
- SEMA4A (semaphorin 4A)
- TMEM53 (transmembrane protein 53)
- LGALS4 (galectin 4)
- ADGRG2 (adhesion G protein-coupled receptor G2)
- BAHCC1 (BAH domain and coiled-coil containing 1)
- SEC14L2 (SEC14 like lipid binding 2)
- SPIDR (scaffold protein involved in DNA repair)
- RALGPS2 (Ral GEF with PH domain and SH3 binding motif 2)
- RFXAP (regulatory factor X associated protein)
- HOXC8 (homeobox C8)
- GNG4 (G protein subunit gamma 4)
- PACS1 (phosphofurin acidic cluster sorting protein 1)
- RRAGB (Ras related GTP binding B)
- KREMEN2 (kringle containing transmembrane protein 2)
- PLCXD1 (phosphatidylinositol specific phospholipase C X domain containing 1)
- FLCN (folliculin)
- SLC67A1-AS (SLC67A1 antisense RNA)
- OR7E156P (olfactory receptor family 7 subfamily E member 156 pseudogene)
- CACNA1D (calcium voltage-gated channel subunit alpha1 D)
- KRT15 (keratin 15)
- TRIM21 (tripartite motif containing 21)
